BRD-K12184916_NVP-BEZ235_HA1E_24_h_0.04_um
Homo sapiens, Harmonizome dataset LINCS L1000 CMAP Signatures of Differentially Expressed Genes for Small Molecules

Set type: small molecule perturbation
Association: gene-small molecule associations by differential expression of gene following small molecule perturbation
Measurement: gene expression by L1000 assay

Increased expression (60):
SLC25A6, LOC399491, LETMD1, ATP9A, PAN2, LGALS3, CAMLG, CGA, AKAP1, COL3A1, PKD1P1, ANXA4, SOX4, CDK19, GNLY, 1060P11.3, AMIGO2, TGFB1I1, VAT1, TGIF1, EIF4B, CD44, RPS6KA5, PGLS, ABCC3,
NPDC1, NONO, ZNF91, OSBPL1A, EPAS1, SLC75A1, DUSP6, DNAJB6, GPR137B, MPDZ, CEP57, ITPR3, CEBPD, RFNG, CDKN1A, SNHG32, CPS1, MGAT4B, IRS2, CRISP3, CCL5, GPX4, TFAP2A, SPRY2, CHI3L1,
TPP1, AMDHD2, VNN1, SQSTM1, VDAC1, AKR7A3, PXMP2, NOP53, NKG7, CDK5RAP3

Decreased expression (103):
- ALDOA (aldolase, fructose-bisphosphate A)
- AMD1 (adenosylmethionine decarboxylase 1)
- AMMECR1 (AMMECR nuclear protein 1)
- AQP3 (aquaporin 3 (Gill blood group))
- AREG (amphiregulin)
- ARF4 (ARF GTPase 4)
- ARG2 (arginase 2)
- ARMCX3 (armadillo repeat containing X-linked 3)
- ASNS (asparagine synthetase (glutamine-hydrolyzing))
- AURKA (aurora kinase A)
- BNIP3 (BCL2 interacting protein 3)
- C1orf116 (chromosome 1 open reading frame 116)
- CALU (calumenin)
- CCL2 (C-C motif chemokine ligand 2)
- CCNB1 (cyclin B1)
- CD38 (CD38 molecule)
- CKS2 (CDC28 protein kinase regulatory subunit 2)
- COL1A1 (collagen type I alpha 1 chain)
- CTSC (cathepsin C)
- CXCL1 (C-X-C motif chemokine ligand 1)
- CXCL8 (C-X-C motif chemokine ligand 8)
- CYB5A (cytochrome b5 type A)
- CYCS (cytochrome c, somatic)
- DDIT4 (DNA damage inducible transcript 4)
- DHCR24 (24-dehydrocholesterol reductase)
- DHCR7 (7-dehydrocholesterol reductase)
- DHRS2 (dehydrogenase/reductase 2)
- EAF2 (ELL associated factor 2)
- EDEM1 (ER degradation enhancing alpha-mannosidase like protein 1)
- EGF (epidermal growth factor)
- EPHA3 (EPH receptor A3)
- FABP5 (fatty acid binding protein 5)
- FKBP14 (FKBP prolyl isomerase 14)
- FMO1 (flavin containing dimethylaniline monoxygenase 1)
- GJA1 (gap junction protein alpha 1)
- GLIPR1 (GLI pathogenesis related 1)
- HIGD1A (HIG1 hypoxia inducible domain family member 1A)
- HMGCS1 (3-hydroxy-3-methylglutaryl-CoA synthase 1)
- HSPB8 (heat shock protein family B (small) member 8)
- IDI1 (isopentenyl-diphosphate delta isomerase 1)
- IFIT1 (interferon induced protein with tetratricopeptide repeats 1)
- IFT57 (intraflagellar transport 57)
- IGFBP3 (insulin like growth factor binding protein 3)
- IGFBP5 (insulin like growth factor binding protein 5)
- ITM2C (integral membrane protein 2C)
- JCHAIN (joining chain of multimeric IgA and IgM)
- JMJD6 (jumonji domain containing 6, arginine demethylase and lysine hydroxylase)
- KCNK3 (potassium two pore domain channel subfamily K member 3)
- KDELR2 (KDEL endoplasmic reticulum protein retention receptor 2)
- KDELR3 (KDEL endoplasmic reticulum protein retention receptor 3)
- KRT14 (keratin 14)
- LAMP3 (lysosome associated membrane protein 3)
- LEF1 (lymphoid enhancer binding factor 1)
- LRRC59 (leucine rich repeat containing 59)
- MAGED1 (MAGE family member D1)
- MALL (mal, T cell differentiation protein like)
- MAN1A1 (mannosidase alpha class 1A member 1)
- MBNL1 (muscleblind like splicing regulator 1)
- MLEC (malectin)
- MLLT11 (MLLT11 transcription factor 7 cofactor)
- MSMO1 (methylsterol monooxygenase 1)
- MX1 (MX dynamin like GTPase 1)
- MYCBP (MYC binding protein)
- NAT1 (N-acetyltransferase 1)
- NEFL (neurofilament light chain)
- ODC1 (ornithine decarboxylase 1)
- P3H2 (prolyl 3-hydroxylase 2)
- P4HA1 (prolyl 4-hydroxylase subunit alpha 1)
- P4HA2 (prolyl 4-hydroxylase subunit alpha 2)
- PELI1 (pellino E3 ubiquitin protein ligase 1)
- PGK1 (phosphoglycerate kinase 1)
- PGM1 (phosphoglucomutase 1)
- PHGDH (phosphoglycerate dehydrogenase)
- PHLDA2 (pleckstrin homology like domain family A member 2)
- PLOD2 (procollagen-lysine,2-oxoglutarate 5-dioxygenase 2)
- PSMA4 (proteasome 20S subunit alpha 4)
- PSMD12 (proteasome 26S subunit, non-ATPase 12)
- PTGDS (prostaglandin D2 synthase)
- PYCR1 (pyrroline-5-carboxylate reductase 1)
- RSU1 (Ras suppressor protein 1)
- SCD (stearoyl-CoA desaturase)
- SCGB2A2 (secretoglobin family 2A member 2)
- SDC2 (syndecan 2)
- SEC24D (SEC24 homolog D, COPII component)
- SLC26A2 (solute carrier family 26 member 2)
- SORD (sorbitol dehydrogenase)
- SPRR1A (small proline rich protein 1A)
- SQLE (squalene epoxidase)
- STK17B (serine/threonine kinase 17b)
- SUB1 (SUB1 regulator of transcription)
- TARS1 (threonyl-tRNA synthetase 1)
- TES (testin LIM domain protein)
- TFF1 (trefoil factor 1)
- TIMM17A (translocase of inner mitochondrial membrane 17A)
- TMED9 (transmembrane p24 trafficking protein 9)
- TNFAIP6 (TNF alpha induced protein 6)
- TSLIG3A (tRNA splicing ligase complex subunit 3A)
- TSPAN13 (tetraspanin 13)
- TSPYL1 (TSPY like 1)
- UCHL1 (ubiquitin C-terminal hydrolase L1)
- VCP (valosin containing protein)
- VSNL1 (visinin like 1)
- XBP1 (X-box binding protein 1)
